Organism: Homo sapiens
Source: Enrichr library LINCS L1000 Chem Pert
Set type: genes differentially expressed after treatment with a drug or compound
Resource: https://clue.io/

Up-regulated or higher (38):
- XK (X-linked Kx blood group antigen, Kell and VPS13A binding protein)
- INF2 (inverted formin 2)
- NOX1 (NADPH oxidase 1)
- ALDOA (aldolase, fructose-bisphosphate A)
- PKLR (pyruvate kinase L/R)
- CCNB2 (cyclin B2)
- CLEC1B (C-type lectin domain family 1 member B)
- PTPN21 (protein tyrosine phosphatase non-receptor type 21)
- HUNK (hormonally up-regulated Neu-associated kinase)
- NFIB (nuclear factor I B)
- LHX1 (LIM homeobox 1)
- DKK3 (dickkopf Wnt signaling pathway inhibitor 3)
- RASA1 (RAS p21 protein activator 1)
- DTX2 (deltex E3 ubiquitin ligase 2)
- ITGA8 (integrin subunit alpha 8)
- LGR4 (leucine rich repeat containing G protein-coupled receptor 4)
- PPFIBP2 (PPFIB scaffold protein 2)
- DLEC1 (DLEC1 cilia and flagella associated protein)
- NENF (neudesin neurotrophic factor)
- IGHMBP2 (immunoglobulin mu DNA binding protein 2)
- PPIA (peptidylprolyl isomerase A)
- NEUROD6 (neuronal differentiation 6)
- EDA2R (ectodysplasin A2 receptor)
- IL12A (interleukin 12A)
- GABPB1 (GA binding protein transcription factor subunit beta 1)
- TBC1D1 (TBC1 domain family member 1)
- TAF6 (TATA-box binding protein associated factor 6)
- TSKU (tsukushi, small leucine rich proteoglycan)
- MTHFD2 (methylenetetrahydrofolate dehydrogenase (NADP+ dependent) 2, methenyltetrahydrofolate cyclohydrolase)
- BTD (biotinidase)
- WFDC8 (WAP four-disulfide core domain 8)
- IL22RA1 (interleukin 22 receptor subunit alpha 1)
- NPAS2 (neuronal PAS domain protein 2)
- COPZ1 (coat protein complex I subunit zeta 1)
- NUP88 (nucleoporin 88)
- CYCS (cytochrome c, somatic)
- ALDH9A1 (aldehyde dehydrogenase 9 family member A1)
- KCNK5 (potassium two pore domain channel subfamily K member 5)

Down-regulated or lower (22):
CTNNA1 GREM2 CAB39 SLC35F6 CALCOCO1 CRELD1 HRH3 CTAG2 CXCR3 ELF4 CPA2 ERAP1 ZNF862 HLA-DOB AZI2 GATA4 ADGRB3 EFNA4 BABAM2 ANXA11 ADGRE5 RSU1

Gene set: CPC007 VCAP 6H-BRD-K58679021-10.0
